Fusidic acid_C-33 A
Homo sapiens, Harmonizome dataset Tahoe Therapeutics Tahoe 100M Perturbation Atlas

Fusidic acid perturbation in C-33 A cell line (Tahoe Therapeutics)

Set type: drug perturbation
Association: gene-drug perturbation associations by differential expression of gene following drug perturbation
Measurement: gene expression by RNA-seq

Increased expression (100):
HSP90AA1 HNRNPA2B1 STAT1 ZNF608 CENPF CTNNA3 HSP90AB1 PDE4D VCL ENO1 ERBB4 MKI67 HNRNPU COL5A2 IMMP2L HNRNPH1 RIGI RPS3 RPL41 HSPA8 RPLP1 DST TAF15 NALF1 RPS12
HNRNPK IFI6 USP9X PCM1 EIF2AK2 CTNNA2 DDX5 TPR SMC1A RPS2 JMJD1C RPL37A WLS DSCAM DNAJC5 WWOX RPS8 HNRNPC RPL4 HNRNPA1 SPTAN1 ZNF644 ANKRD11 MLLT10 RRM2
ASPH HP1BP3 RPL17-C18orf32 CDH18 HNRNPD HUWE1 CCDC88A RNF213 SNRNP70 HSPD1 SRRM2 SFPQ PKM GOLGB1 LARS1 MED13 DDX3X CENPE HMGB2 INTS6 RCC1 RPL35A PMEPA1 ANKRD36 CLTC
NFE2L1 NFIB SLIT2 RPL26 WAC TRIP12 BABAM2 CALR ATG10 CUX1 TOP2A NPM1 ATP11A RPL12 RPL34 TPM4 TRIO ATF4 PDS5A CKAP5 SIK3 CSE1L NCAPG2 ZC3HAV1 NR2F1

Decreased expression (100):
GAPDH, NPAS3, RAD51B, ZFP36L1, NR5A2, UBC, RBPJ, SLF1, RAP1B, SCD, P4HA1, ALDH7A1, SLC2A3, ERO1A, EFNA5, GRID2, ARB2A, FOXO3, WDR45B, PABPC1, GBE1, PIAS2, SREBF2, ATRN, ZNF544,
NUP58, CADM2, EGR1, HSP90B1, EGLN1, PDIA3, HHIP, PPP1CC, PRKRIP1, DNAJC1, FASN, RNMT, MAP3K14, PDK3, ZFP64, TOX, SEMA3D, VDAC1, SRPK2, CARMIL1, PTCH1, TBC1D32, MXI1, UBE2V1, EMP1,
TENM2, CALU, CELF2, TMEM117, KIAA1958, ACACA, P4HB, GAB2, PTMA, PHLPP1, RYBP, HACE1, KCMF1, PPP2R5E, SEMA3C, ADGRG6, LRRC1, TMEM123, MCTP1, CCNY, HSPA5, PARD3, RAB1A, MAP4K5, HMGA1,
ZNF292, NUCKS1, SLC25A36, RLF, SBF2, PFKFB4, MAP1LC3B, FNBP1L, SOX2, ADAM9, PDPK1, CCNI, HIP1, PAN3, RPS15, FAM162A, CMSS1, PUS7, DENND5B, LIMS1, ZNF652, TPD52, SNX3, TENM3, SEPTIN11
